Gene list: Ivabradine (hydrochloride)_HepG2/C3A
Species: Homo sapiens
Database: Harmonizome dataset Tahoe Therapeutics Tahoe 100M Perturbation Atlas
Description: Ivabradine (hydrochloride) perturbation in HepG2/C3A cell line (Tahoe Therapeutics)
Set type: drug perturbation
Association: gene-drug perturbation associations by differential expression of gene following drug perturbation
Measurement: gene expression by RNA-seq

Increased expression (100):
- C3 (complement C3)
- LRMDA (leucine rich melanocyte differentiation associated)
- APOB (apolipoprotein B)
- MDM2 (MDM2 proto-oncogene)
- AFDN (afadin, adherens junction formation factor)
- NKD1 (NKD inhibitor of Wnt signaling pathway 1)
- ARHGAP9 (Rho GTPase activating protein 9)
- SPTBN1 (spectrin beta, non-erythrocytic 1)
- GPAM (glycerol-3-phosphate acyltransferase, mitochondrial)
- MYH9 (myosin heavy chain 9)
- ZMIZ1 (zinc finger MIZ-type containing 1)
- RERE (arginine-glutamic acid dipeptide repeats)
- SORL1 (sortilin related receptor 1)
- UBR4 (ubiquitin protein ligase E3 component n-recognin 4)
- ABCA1 (ATP binding cassette subfamily A member 1)
- TMEM51 (transmembrane protein 51)
- TNS1 (tensin 1)
- RALGAPA2 (Ral GTPase activating protein catalytic subunit alpha 2)
- MSI2 (musashi RNA binding protein 2)
- RUNX1 (RUNX family transcription factor 1)
- KDM3A (lysine demethylase 3A)
- EIF3A (eukaryotic translation initiation factor 3 subunit A)
- NFE2L1 (NFE2 like bZIP transcription factor 1)
- MTUS1 (microtubule associated scaffold protein 1)
- SMAD3 (SMAD family member 3)
- COL7A1 (collagen type VII alpha 1 chain)
- PLAC8 (placenta associated 8)
- GSE1 (Gse1 coiled-coil protein)
- NPAS2 (neuronal PAS domain protein 2)
- IL4R (interleukin 4 receptor)
- MTSS1 (MTSS I-BAR domain containing 1)
- RBM39 (RNA binding motif protein 39)
- SPSB1 (splA/ryanodine receptor domain and SOCS box containing 1)
- VPS54 (VPS54 subunit of GARP complex)
- B4GALT5 (beta-1,4-galactosyltransferase 5)
- ITGB5 (integrin subunit beta 5)
- DHRS3 (dehydrogenase/reductase 3)
- DOCK5 (dedicator of cytokinesis 5)
- NRIP1 (nuclear receptor interacting protein 1)
- CFB (complement factor B)
- ZFC3H1 (zinc finger C3H1-type containing)
- MLLT10 (MLLT10 histone lysine methyltransferase DOT1L cofactor)
- EIF4B (eukaryotic translation initiation factor 4B)
- HNRNPM (heterogeneous nuclear ribonucleoprotein M)
- ERRFI1 (ERBB receptor feedback inhibitor 1)
- SERINC1 (serine incorporator 1)
- TULP4 (TUB like protein 4)
- SPOPL (speckle type BTB/POZ protein like)
- RNF19A (ring finger protein 19A, RBR E3 ubiquitin protein ligase)
- ITPR3 (inositol 1,4,5-trisphosphate receptor type 3)
- RPL4 (ribosomal protein L4)
- PTPRN2 (protein tyrosine phosphatase receptor type N2)
- STRN3 (striatin 3)
- PLEKHA7 (pleckstrin homology domain containing A7)
- ICAM1 (intercellular adhesion molecule 1)
- NPTN (neuroplastin)
- DNAH17 (dynein axonemal heavy chain 17)
- ABTB3 (ankyrin repeat and BTB domain containing 3)
- PHYHIPL (phytanoyl-CoA 2-hydroxylase interacting protein like)
- SLC6A14 (solute carrier family 6 member 14)
- USP7 (ubiquitin specific peptidase 7)
- OS9 (OS9 endoplasmic reticulum lectin)
- PRELID2 (PRELI domain containing 2)
- SET (SET nuclear proto-oncogene)
- SYNCRIP (synaptotagmin binding cytoplasmic RNA interacting protein)
- MAP4K4 (mitogen-activated protein kinase kinase kinase kinase 4)
- PTP4A1 (protein tyrosine phosphatase 4A1)
- CYTH1 (cytohesin 1)
- CDHR2 (cadherin related family member 2)
- IGF2R (insulin like growth factor 2 receptor)
- TRIM33 (tripartite motif containing 33)
- LPCAT1 (lysophosphatidylcholine acyltransferase 1)
- SLC7A2 (solute carrier family 7 member 2)
- SOCS5 (suppressor of cytokine signaling 5)
- KANSL3 (KAT8 regulatory NSL complex subunit 3)
- POLR2B (RNA polymerase II subunit B)
- IGF1R (insulin like growth factor 1 receptor)
- WAC (WW domain containing adaptor with coiled-coil)
- ARHGAP17 (Rho GTPase activating protein 17)
- PPFIBP1 (PPFIB scaffold protein 1)
- ENKUR (enkurin, TRPC channel interacting protein)
- LRRTM4 (leucine rich repeat transmembrane neuronal 4)
- DENND5A (DENN domain containing 5A)
- SDC4 (syndecan 4)
- CEP250 (centrosomal protein 250)
- CLTB (clathrin light chain B)
- RHPN2 (rhophilin Rho GTPase binding protein 2)
- AGFG1 (ArfGAP with FG repeats 1)
- ELP2 (elongator acetyltransferase complex subunit 2)
- SLC23A1 (solute carrier family 23 member 1)
- HSPA12A (heat shock protein family A (Hsp70) member 12A)
- RAB11FIP3 (RAB11 family interacting protein 3)
- SAMD4A (sterile alpha motif domain containing 4A)
- SF1 (splicing factor 1)
- ASXL1 (ASXL transcriptional regulator 1)
- ABI1 (abl interactor 1)
- BHLHE40 (basic helix-loop-helix family member e40)
- CRLS1 (cardiolipin synthase 1)
- AUH (AU RNA binding methylglutaconyl-CoA hydratase)
- NMT2 (N-myristoyltransferase 2)

Decreased expression (100):
SERPINA1, GAPDH, AKAP12, IGF2, SERPINA3, MT2A, FTL, APOA2, RPS6, TPT1, AHSG, SLC38A2, SERPINE1, FBF1, RPLP0, HSP90AB1, EHBP1, PABPC1, HSP90B1, RPS8, TMSB10, ENO1, HMGA1, TIMP1, PLIN2,
RPS24, CCL20, RPL35A, GMDS, ASPH, RPL34, PLCB1, ZBTB20, RPS5, EXT1, IGFBP1, HSP90AA1, RPS14, HSPD1, MARCKS, PDIA3, MBNL2, RACK1, GPC6, UBC, RPL32, RPL11, SVIL, NDRG1, SCD,
RPL12, TMEM123, RPLP1, RPL23, LYZ, RPS23, RPS25, PTMA, CANX, GOLGA4, ROCK2, A2M, FAM107B, TRAM1, RPL8, CP, TM4SF1, RPS13, EGR1, DSPP, LOC112694756, RPL31, RPL5, RPLP2, ITGA2,
RPS19, ARL6IP1, CTNNA1, MAGI2, RPL27A, PLOD2, FRMD5, APOA1, ZFP36L1, LDHA, DCBLD2, DST, P4HA1, GNAS, KLF6, P4HB, PTCHD4, TAX1BP1, AMBP, FOXP1, PNRC1, PDLIM5, RPS21, RPS12, RPL37A
